CRCGN008_HEPG2_24H:G02
Homo sapiens, Harmonizome dataset Carcinogenome Chemical Perturbation Carcinogenicity Signatures

tetracycline 20.1 um perturbation at 24 h in HEPG2 (Carcinogenome)

Set type: small molecule perturbation
Association: gene-small molecule perturbation associations by differential expression of gene following small molecule perturbation
Measurement: gene expression by L1000 assay

Increased expression (84):
- BACE2 (beta-secretase 2)
- TRIB3 (tribbles pseudokinase 3)
- DDIT4 (DNA damage inducible transcript 4)
- JADE2 (jade family PHD finger 2)
- CNPY3 (canopy FGF signaling regulator 3)
- MTHFD2 (methylenetetrahydrofolate dehydrogenase (NADP+ dependent) 2, methenyltetrahydrofolate cyclohydrolase)
- PCK2 (phosphoenolpyruvate carboxykinase 2, mitochondrial)
- PTGS2 (prostaglandin-endoperoxide synthase 2)
- ADGRE5 (adhesion G protein-coupled receptor E5)
- RPL39L (ribosomal protein L39 like)
- MLLT11 (MLLT11 transcription factor 7 cofactor)
- INPP4B (inositol polyphosphate-4-phosphatase type II B)
- NOSIP (nitric oxide synthase interacting protein)
- DYRK3 (dual specificity tyrosine phosphorylation regulated kinase 3)
- EPHB2 (EPH receptor B2)
- ST3GAL5 (ST3 beta-galactoside alpha-2,3-sialyltransferase 5)
- PHGDH (phosphoglycerate dehydrogenase)
- PPP2R5E (protein phosphatase 2 regulatory subunit B'epsilon)
- IGFBP3 (insulin like growth factor binding protein 3)
- STK10 (serine/threonine kinase 10)
- TIMM17B (translocase of inner mitochondrial membrane 17B)
- MAP7 (microtubule associated protein 7)
- LCN2 (lipocalin 2)
- SSBP2 (single stranded DNA binding protein 2)
- AARS1 (alanyl-tRNA synthetase 1)
- ABHD6 (abhydrolase domain containing 6, acylglycerol lipase)
- LOC122526780 (uncharacterized LOC122526780)
- CCP110 (centriolar coiled-coil protein 110)
- CCL2 (C-C motif chemokine ligand 2)
- CDC45 (cell division cycle 45)
- INPP1 (inositol polyphosphate-1-phosphatase)
- EZH2 (enhancer of zeste 2 polycomb repressive complex 2 subunit)
- RRAGA (Ras related GTP binding A)
- SLC1A5 (solute carrier family 1 member 5)
- MINDY1 (MINDY lysine 48 deubiquitinase 1)
- TXNRD1 (thioredoxin reductase 1)
- EIF4EBP1 (eukaryotic translation initiation factor 4E binding protein 1)
- ARHGEF2 (Rho/Rac guanine nucleotide exchange factor 2)
- CYB561 (cytochrome b561)
- RFNG (RFNG O-fucosylpeptide 3-beta-N-acetylglucosaminyltransferase)
- KIT (KIT proto-oncogene, receptor tyrosine kinase)
- PYCR1 (pyrroline-5-carboxylate reductase 1)
- SARS1 (seryl-tRNA synthetase 1)
- NMU (neuromedin U)
- RBM15B (RNA binding motif protein 15B)
- PLEKHA5 (pleckstrin homology domain containing A5)
- ABL1 (ABL proto-oncogene 1, non-receptor tyrosine kinase)
- PARP2 (poly(ADP-ribose) polymerase 2)
- GARS1 (glycyl-tRNA synthetase 1)
- CAPN1 (calpain 1)
- SHMT2 (serine hydroxymethyltransferase 2)
- TGFBI (transforming growth factor beta induced)
- PRKRA (protein activator of interferon induced protein kinase EIF2AK2)
- MBTPS1 (membrane bound transcription factor peptidase, site 1)
- GTF2IRD1 (GTF2I repeat domain containing 1)
- VGLL4 (vestigial like family member 4)
- PCSK7 (proprotein convertase subtilisin/kexin type 7)
- AARSD1 (alanyl-tRNA synthetase domain containing 1)
- ANKS1A (ankyrin repeat and sterile alpha motif domain containing 1A)
- ADGRG1 (adhesion G protein-coupled receptor G1)
- COL16A1 (collagen type XVI alpha 1 chain)
- SNAP29 (synaptosome associated protein 29)
- HERPUD1 (homocysteine inducible ER protein with ubiquitin like domain 1)
- SFTPB (surfactant protein B)
- RAD54L2 (RAD54 like 2)
- TSC22D3 (TSC22 domain family member 3)
- MYC (MYC proto-oncogene, bHLH transcription factor)
- RASIP1 (Ras interacting protein 1)
- YARS1 (tyrosyl-tRNA synthetase 1)
- LYL1 (LYL1 basic helix-loop-helix family member)
- SEMA3B (semaphorin 3B)
- ZMIZ1 (zinc finger MIZ-type containing 1)
- FUT3 (fucosyltransferase 3 (Lewis blood group))
- CD55 (CD55 molecule (Cromer blood group))
- IGF2R (insulin like growth factor 2 receptor)
- GFPT1 (glutamine--fructose-6-phosphate transaminase 1)
- ASS1 (argininosuccinate synthase 1)
- DNAJB14 (DnaJ heat shock protein family (Hsp40) member B14)
- SPINK4 (serine peptidase inhibitor Kazal type 4)
- DCTN1 (dynactin subunit 1)
- DSG2 (desmoglein 2)
- GADD45B (growth arrest and DNA damage inducible beta)
- TRIB1 (tribbles pseudokinase 1)
- IKZF1 (IKAROS family zinc finger 1)

Decreased expression (123):
TCTN1, PCNA, CCNB1, ALDOC, HACD3, SMNDC1, LDHD, CDK1, ZNF586, DHRS7, DDX3Y, HMGCR, SLC35F2, FGFR4, HMGCS1, FASTKD5, CDC20, CAB39, SOAT2, POLE2, CDC25B, CHIC2, FDFT1, PRR7, PGAM4,
DCK, REEP5, BUB1B, MAPK13, ZNF606, FHL2, PIK3C2G, MCM10, B4GAT1, AK4, SUV39H1, PDSS1, TERT, PDLIM1, ADCYAP1R1, BIRC5, NRIP1, HTN1, ST6GALNAC2, TIMM8A, MELK, PSRC1, CCNA2, CRYGB, DNAJC15,
BLTP3B, NLRP2B, PSME2, NEK11, CCNA1, ZDHHC6, TMEM33, CYP19A1, RFPL3, ZNF134, CYP4F12, HNMT, TRIM6-TRIM34, TMEM9B, SPDEF, EPPK1, CD58, PUF60, LAGE3, AKAP8, TDG, NOL11, CHEK2, FAM111A, IL33,
DNAH7, LSM6, HAT1, BAG4, HTN3, MAD2L1, NME5, TOMM34, LRPAP1, DCSTAMP, PSMA1, ZNF274, CCDC9, UEVLD, NCK2, POLR2G, NUP93, GDF7, BLM, HSPA1A, COMMD10, ITGAM, F13A1, POP5, LY6G5C,
PRSS23, BNIP3, ARL2BP, SERPINB10, GDPD2, NFKBIE, RBM47, HTR1E, CRIPT, SGCB, P2RY14, RECQL4, ZNF7, HEY2, STMN1, TMEM97, RPS5, KIFC1, CHRFAM7A, NDP, UBE2C, TOMM70, ZNF267
